Organism: Homo sapiens
Source: Enrichr library LINCS L1000 Chem Pert
Set type: genes differentially expressed after treatment with a drug or compound
Resource: https://clue.io/

Up-regulated or higher (63):
ADCY1, ALDH1A3, ANKRD10, APOLD1, ASPN, BRD2, CADM1, CAV1, CCND1, CD55, CD74, CERK, CTTN, DEPTOR, DOCK9, EPHA3, ERBB3, GLUL, GOLGA8A, GPNMB, HLA-DPA1, HLA-DQA1, HLA-DRA, HMGA2, IFITM1,
IGF1R, IGKC, IGL, IL1B, INHBA, IRS2, KLF9, LEFTY1, LOC100272216, MXI1, MYH11, N4BP2L2, NBR1, NPDC1, NR4A2, OBSL1, PCMTD2, PHLDA1, PLAUR, PLCB4, PLN, POSTN, PRSS23, RGS5, SATB2,
SFRP1, SLC1A1, SLC6A15, STC1, SULF1, TCF4, TFPI2, THBS4, TNFRSF21, TRIB2, VCAN, WDR45, XYLT1

Down-regulated or lower (36):
NKX3-1, PTGDS, GJA1, STK17A, LCP1, LAMP5, TACSTD2, AKR1C3, CSTA, ALDOC, SQOR, CD69, HMOX1, COL1A1, SLC16A3, TUBA4A, BST2, TPM4, TDO2, BNIP3, CKS2, NQO1, CDC42, MAP7, MREG,
CALML3, AFP, GDF15, FKBP1B, SFN, KRT7, MLLT11, ARG2, AK4, DNAJA3, KRT5

Gene set: LJP005 A375 24H-BYL719-10
